Set: CPC006 RMGI 6H-imd 0354-10.0
Species: Homo sapiens
Database: Enrichr library LINCS L1000 Chem Pert
Set type: genes differentially expressed after treatment with a drug or compound
Resource: https://clue.io/

Up-regulated or higher (97):
ACSBG1 ADH5 ADM ADRA2A ADRA2B AGBL2 AKAP13 ALX3 AMDHD2 AMZ2 ANK2 APOE AQP1 ARHGAP28 ARID1A ARL4C ATP1A1 ATP2B2 BATF BCKDK BCL10 BHLHE40 C5 CA12 CASP10
CBFA2T2 CCL18 CCL25 CD6 CDC40 CDKN1C CEMP1 CENPS CEP68 CEP83 CHRDL1 CHRNA3 CHRNA9 CLDN7 CLU COL1A1 COPS7A CPA2 CSTF1 CTAG2 DECR1 DERA DHRS12 DKK3 DNMT3L
DNTTIP2 DOCK6 DRD1 DSG2 EHD2 EMC7 EP400 EPOR ERG ESR1 ESYT1 ETAA1 FBXL12 FMO2 FOXG1 GHITM GNB5 HEMK1 HLF HLTF ITPR1 KIF2C KIF5C LARP1 MEST
MIA2 MNAT1 MVB12B MYBL2 NAXD NOTCH1 NOX1 NR5A1 NTRK2 PHKB PKP3 PLAC4 PLXDC1 PPARG RSU1 SLC37A4 SORBS3 SPACA9 STX1A TMCO1 UBE3C ZBTB35

Down-regulated or lower (33):
FKBP4, MLNR, ATG3, ITGA6, RBMS1, XK, LMX1B, ERO1A, HHLA1, HAVCR1, SHTN1, ATP2A3, KCNA3, ITIH4, GATA3, BPIFA1, ACOX1, CLTB, JMJD7, OTOF, ITGA5, DTNA, REEP4, DNMT1, TCF12,
IL16, PKLR, ATP6V0E1, IGHM, WASF3, APOA1, BMP15, CHGA
